Organism: Homo sapiens
Source: Harmonizome dataset RummaGEO Gene Perturbation Signatures
Set type: gene perturbation
Association: gene-gene perturbation associations by differential expression of genes across RNA-seq samples from NCBI GEO
Measurement: gene expression by RNA-seq

Increased expression (49):
ALAS2, BAZ1A, BST2, CCDC47, CCN5, CKAP4, CTSL, DAPK3, FBXO32, GARS1, HCAR3, HSPA1A, ICAM1, IFI27, IFI44L, IFIH1, IFIT1, IFIT2, IFIT3, IRF9, ISG15, JUN, LGALS3BP, MAP3K14, MLXIP,
NFE2L1, NFKB2, NFKBIA, NRP1, OASL, PARP14, PARP9, PLA2G4C, PSD3, RCC2, RELB, RIGI, SEC14L2, SEC14L3, STAT1, STRA6, TAPBP, TGFB2, TIMP3, TRAF3, TRIM14, TRIM16, TXNRD1, WARS1

Gene set: GSE230283_1_v_2_birc2_human
mcf7 gfp sg cell line adenocarcinoma cells wt vs mcf7 birc2 sg4 cell line adenocarcinoma cells ko (RummaGEO, )
Study: GSE230283
Link: https://rummageo.com/term-search?q=GSE230283
